# LJP006 MCF10A 3H-QL-X-138-0.37

Organism: Homo sapiens
Source: Enrichr library LINCS L1000 Chem Pert
Set type: genes differentially expressed after treatment with a drug or compound
Resource: https://clue.io/

Up-regulated or higher (46):
ADIPOQ, AZGP1, CCNG2, CD24, CDK19, CDKN1B, CFD, COQ8A, COX7A1, CRYBG1, DCN, DYNLT3, E2F2, EDNRA, F3, FOXJ3, GBP2, GPX3, HLA-DQA1, HLA-DQB1, IRS2, KRT15, KRT18, LOX, LXN,
MGP, MME, NEAT1, NPDC1, NR2F6, OPN3, PEG10, PPP2R3C, RARRES2, RIOK3, ROBO1, SELENOP, SERPINF1, SFRP1, SFRP4, TFF1, TFF3, TFPI2, TPD52L1, TTN, TXNIP

Down-regulated or lower (38):
ALCAM, APLP1, AQP3, CASP10, CD200, CXADR, CXCL14, DNAJA1, EGR1, EMX2, ENC1, ESR1, HOMER1, HPGD, HSP90B1, HSPH1, IFI6, JMJD6, KDM5D, KLHDC10, MAP7, MEF2C, MICAL2, MT1E, MT1F,
MX1, NAT1, PIK3C2B, PON3, RGS1, RGS2, RGS4, RNASE1, SCG5, SLC27A2, SNAP25, TDO2, TSPAN13
